Organism: Homo sapiens
Source: Harmonizome dataset NIBR DRUG-seq U2OS MoA Box Gene Expression Profiles
Set type: drug perturbation
Association: gene-drug perturbation associations by differential expression of gene following drug perturbation
Measurement: gene expression by RNA-seq

Increased expression (2):
RPLP2 UBA52

Set: AB-96-JV50_0.01uM
Dose=0.01uM, Zafirlukast, Leukotriene CysLT1 (LTD4) Antagonists targeting CYSLTR1, CYSLTR2 (Novartis, 5717)
Link: https://pubchem.ncbi.nlm.nih.gov/compound/5717
